Gene set: ciprofloxacin-1939
Species: Homo sapiens
Database: Harmonizome dataset CMAP Signatures of Differentially Expressed Genes for Small Molecules
Set type: small molecule perturbation
Association: gene-small molecule associations by differential expression of gene following small molecule perturbation
Measurement: gene expression by microarray

Increased expression (100):
- MYL12A (myosin light chain 12A)
- OGFRL1 (opioid growth factor receptor like 1)
- EID1 (EP300 interacting inhibitor of differentiation 1)
- MACROH2A2 (macroH2A.2 histone)
- STAM2 (signal transducing adaptor molecule 2)
- EIF4ENIF1 (eukaryotic translation initiation factor 4E nuclear import factor 1)
- APBB2 (amyloid beta precursor protein binding family B member 2)
- RIMS3 (regulating synaptic membrane exocytosis 3)
- MAGOHB (mago homolog B, exon junction complex subunit)
- GSK3A (glycogen synthase kinase 3 alpha)
- ZNF337 (zinc finger protein 337)
- ARHGEF12 (Rho guanine nucleotide exchange factor 12)
- FBXO31 (F-box protein 31)
- PBXIP1 (PBX homeobox interacting protein 1)
- UBFD1 (ubiquitin family domain containing 1)
- NAA40 (N-alpha-acetyltransferase 40, NatD catalytic subunit)
- EPHB2 (EPH receptor B2)
- ZNF747 (zinc finger protein 747)
- KLHL24 (kelch like family member 24)
- KRT86 (keratin 86)
- ZNF609 (zinc finger protein 609)
- TSC22D1 (TSC22 domain family member 1)
- YLPM1 (YLP motif containing 1)
- F2RL1 (F2R like trypsin receptor 1)
- RPS6KA4 (ribosomal protein S6 kinase A4)
- SPOCK2 (SPARC (osteonectin), cwcv and kazal like domains proteoglycan 2)
- SRSF10 (serine and arginine rich splicing factor 10)
- DLEU2 (deleted in lymphocytic leukemia 2)
- CHD3 (chromodomain helicase DNA binding protein 3)
- DTNA (dystrobrevin alpha)
- TMED7 (transmembrane p24 trafficking protein 7)
- CLIP1 (CAP-Gly domain containing linker protein 1)
- ARHGEF10 (Rho guanine nucleotide exchange factor 10)
- CUL2 (cullin 2)
- PF4 (platelet factor 4)
- PRKAR1A (protein kinase cAMP-dependent type I regulatory subunit alpha)
- RPP40 (ribonuclease P/MRP subunit p40)
- AREG (amphiregulin)
- CTBS (chitobiase)
- TMEM135 (transmembrane protein 135)
- MINDY1 (MINDY lysine 48 deubiquitinase 1)
- RAB3IL1 (RAB3A interacting protein like 1)
- TMA7 (translation machinery associated 7 homolog)
- NXN (nucleoredoxin)
- UBE2G1 (ubiquitin conjugating enzyme E2 G1)
- KRIT1 (KRIT1 ankyrin repeat containing)
- TRIP6 (thyroid hormone receptor interactor 6)
- ARHGAP1 (Rho GTPase activating protein 1)
- DYRK3 (dual specificity tyrosine phosphorylation regulated kinase 3)
- STXBP3 (syntaxin binding protein 3)
- EFNB3 (ephrin B3)
- DELE1 (DAP3 binding cell death enhancer 1)
- PTP4A1 (protein tyrosine phosphatase 4A1)
- ABHD5 (abhydrolase domain containing 5, lysophosphatidic acid acyltransferase)
- OXR1 (oxidation resistance 1)
- GNA11 (G protein subunit alpha 11)
- BLZF1 (basic leucine zipper nuclear factor 1)
- WEE1 (WEE1 G2 checkpoint kinase)
- SOCS6 (suppressor of cytokine signaling 6)
- LIN7C (lin-7 cell polarity scaffold C)
- PICALM (phosphatidylinositol binding clathrin assembly protein)
- KIAA0232 (KIAA0232)
- TBCCD1 (TBCC domain containing 1)
- CPOX (coproporphyrinogen oxidase)
- DECR2 (2,4-dienoyl-CoA reductase 2)
- PSMD11 (proteasome 26S subunit, non-ATPase 11)
- EIF1 (eukaryotic translation initiation factor 1)
- AKAP12 (A-kinase anchoring protein 12)
- RPS6KB1 (ribosomal protein S6 kinase B1)
- ACSL1 (acyl-CoA synthetase long chain family member 1)
- CYBC1 (cytochrome b-245 chaperone 1)
- TPRA1 (transmembrane protein adipocyte associated 1)
- KCTD13 (potassium channel tetramerization domain containing 13)
- ACACA (acetyl-CoA carboxylase alpha)
- ZNF652 (zinc finger protein 652)
- SEC23B (SEC23 homolog B, COPII component)
- ZNF426 (zinc finger protein 426)
- SERBP1 (SERPINE1 mRNA binding protein 1)
- EIF3J (eukaryotic translation initiation factor 3 subunit J)
- ATP2B1 (ATPase plasma membrane Ca2+ transporting 1)
- PRR3 (proline rich 3)
- DOCK10 (dedicator of cytokinesis 10)
- WWP1 (WW domain containing E3 ubiquitin protein ligase 1)
- MAOA (monoamine oxidase A)
- NCKAP1 (NCK associated protein 1)
- ARSJ (arylsulfatase family member J)
- PTPN13 (protein tyrosine phosphatase non-receptor type 13)
- DCAF8 (DDB1 and CUL4 associated factor 8)
- DAB2 (DAB adaptor protein 2)
- UBL3 (ubiquitin like 3)
- RGP1 (RGP1 partner of RAB6A GEF complex)
- TMPO (thymopoietin)
- PNPLA4 (patatin like domain 4, phospholipase and triacylglycerol lipase)
- GMCL1 (germ cell-less 1, spermatogenesis associated)
- GALR3 (galanin receptor 3)
- FHL3 (four and a half LIM domains 3)
- SMC3 (structural maintenance of chromosomes 3)
- ACADM (acyl-CoA dehydrogenase medium chain)
- CDC42EP1 (CDC42 effector protein 1)
- TNFRSF10B (TNF receptor superfamily member 10b)

Decreased expression (99):
- DYNC1I1 (dynein cytoplasmic 1 intermediate chain 1)
- RAMP1 (receptor activity modifying protein 1)
- EDEM2 (ER degradation enhancing alpha-mannosidase like protein 2)
- NDUFV1 (NADH:ubiquinone oxidoreductase core subunit V1)
- MT2A (metallothionein 2A)
- TINF2 (TERF1 interacting nuclear factor 2)
- ZNF580 (zinc finger protein 580)
- CLDN4 (claudin 4)
- WDR73 (WD repeat domain 73)
- RFNG (RFNG O-fucosylpeptide 3-beta-N-acetylglucosaminyltransferase)
- RPL34 (ribosomal protein L34)
- PAM16 (presequence translocase associated motor 16)
- A1CF (APOBEC1 complementation factor)
- HEMK2 (HemK methyltransferase 2, ETF1 glutamine and histone H4 lysine)
- MPG (N-methylpurine DNA glycosylase)
- FBXO34 (F-box protein 34)
- EOLA2 (endothelium and lymphocyte associated ASCH domain 2)
- SPX (spexin hormone)
- TRAIP (TRAF interacting protein)
- HECTD3 (HECT domain E3 ubiquitin protein ligase 3)
- NRBP1 (nuclear receptor binding protein 1)
- NOC2L (NOC2 like nucleolar associated transcriptional repressor)
- TSPAN32 (tetraspanin 32)
- FPGS (folylpolyglutamate synthase)
- TMEM242 (transmembrane protein 242)
- GALNS (galactosamine (N-acetyl)-6-sulfatase)
- ZNF611 (zinc finger protein 611)
- TPCN1 (two pore segment channel 1)
- KIF3B (kinesin family member 3B)
- AP1B1 (adaptor related protein complex 1 subunit beta 1)
- PARG (poly(ADP-ribose) glycohydrolase)
- PMM1 (phosphomannomutase 1)
- ANXA2P3 (annexin A2 pseudogene 3)
- STARD13 (StAR related lipid transfer domain containing 13)
- TMEM62 (transmembrane protein 62)
- PAGR1 (PAXIP1 associated glutamate rich protein 1)
- PITPNB (phosphatidylinositol transfer protein beta)
- PIK3C2B (phosphatidylinositol-4-phosphate 3-kinase catalytic subunit type 2 beta)
- OR7E156P (olfactory receptor family 7 subfamily E member 156 pseudogene)
- CYB5R4 (cytochrome b5 reductase 4)
- MPV17 (mitochondrial inner membrane protein MPV17)
- SCAMP5 (secretory carrier membrane protein 5)
- BNC2 (basonuclin zinc finger protein 2)
- GPX2 (glutathione peroxidase 2)
- ENO2 (enolase 2)
- DCP1A (decapping mRNA 1A)
- PAF1 (PAF1 component of Paf1/RNA polymerase II complex)
- SMAGP (small cell adhesion glycoprotein)
- ZNF358 (zinc finger protein 358)
- GOLGA8B (golgin A8 family member B)
- PCTP (phosphatidylcholine transfer protein)
- UBXN2B (UBX domain protein 2B)
- TBK1 (TANK binding kinase 1)
- ABT1 (activator of basal transcription 1)
- EVPL (envoplakin)
- TIMM10B (translocase of inner mitochondrial membrane 10B)
- PIH1D1 (PIH1 domain containing 1)
- PITPNM1 (phosphatidylinositol transfer protein membrane associated 1)
- SELENBP1 (selenium binding protein 1)
- PAK3 (p21 (RAC1) activated kinase 3)
- CLPB (ClpB family mitochondrial disaggregase)
- MITF (melanocyte inducing transcription factor)
- LINC00339 (long independently transcribed non-coding RNA 339)
- UBE2O (ubiquitin conjugating enzyme E2 O)
- SLC50A1 (solute carrier family 50 member 1)
- TLE5 (TLE family member 5, transcriptional modulator)
- C1orf35 (chromosome 1 open reading frame 35)
- PPRC1 (PPARG related coactivator 1)
- CLSTN1 (calsyntenin 1)
- TMEM74B (transmembrane protein 74B)
- MAP3K6 (mitogen-activated protein kinase kinase kinase 6)
- SNTA1 (syntrophin alpha 1)
- MAPKAPK5 (MAPK activated protein kinase 5)
- HS1BP3 (HCLS1 binding protein 3)
- SLC4A2 (solute carrier family 4 member 2)
- SRP54 (signal recognition particle 54)
- NOD1 (nucleotide binding oligomerization domain containing 1)
- MTARC1 (mitochondrial amidoxime reducing component 1)
- LAMA5 (laminin subunit alpha 5)
- BMS1 (BMS1 ribosome biogenesis factor)
- CTAGE9 (CTAGE family member 9)
- BANF1 (barrier to autointegration nuclear assembly factor 1)
- ARAF (A-Raf proto-oncogene, serine/threonine kinase)
- FOXD1 (forkhead box D1)
- POLR2J2 (RNA polymerase II subunit J2)
- GTF2E1 (general transcription factor IIE subunit 1)
- HOOK2 (hook microtubule tethering protein 2)
- NVL (nuclear VCP like)
- RPS6KA1 (ribosomal protein S6 kinase A1)
- RPP25 (ribonuclease P/MRP subunit p25)
- TP53I3 (tumor protein p53 inducible protein 3)
- FKBPL (FKBP prolyl isomerase like)
- VASP (vasodilator stimulated phosphoprotein)
- TOLLIP (toll interacting protein)
- CISH (cytokine inducible SH2 containing protein)
- DNAJB6 (DnaJ heat shock protein family (Hsp40) member B6)
- UGGT2 (UDP-glucose glycoprotein glucosyltransferase 2)
- ECHDC1 (ethylmalonyl-CoA decarboxylase 1)
- PADI1 (peptidyl arginine deiminase 1)
